LIF
Organism: Homo sapiens
Source: CytoSig, expression response to cytokine treatment

Most responsive genes, best first:
Up: SOCS3, SLC39A8, IL1R1, JUNB, SERPINB8, ZFP36, ABCA1, SLC39A14, TNC, NPC1, AKR1C3, MAP3K5, IRF7, UTP14A, SLC2A1, TP53I11, PGK1, COL4A4, ABHD5, ALDH3A2, GADD45G, FPGS, PROCR, HS6ST1, TNFAIP2, TJAP1, PAPPA, SLCO3A1, IFI6, TARBP2, PPP3CC, C1R, GBP2, VEGFA, CREG1, DUSP5, STOM, PPIF, PDK1, GPI, SIN3B, BACH1, DUSP10, CTSO, KDM3A, TBC1D2, PCBP3, ADAM12, DDX31, NAMPT, HERC4, NOLC1, IRF9, MT1X, IER3, SOWAHC, IFIT3, PANX1, RCL1, MMP24, PIM1, RGS16, IL13RA1, PRPS1, CSGALNACT2, CMAHP, SEC24D, SYTL2, MCL1, LPCAT3, DHX32, TRAF3IP2, SLC4A1AP, IDI2-AS1, B4GALT5, CSF1, SUSD6, ADTRP, LMCD1, STAT1, UGCG, SLC30A1, DUSP4, MYD88, C1S, C1GALT1, SLC35F6, CASP4, TAF4B, BCOR, NFKB1, SLC7A7, RPS6KA4, IFNGR1, CEBPD, CEMIP, STARD13, MAF, FBLN5, RRBP1, PARP8, SERPINB1, ID3, GADD45B, SERTAD2, ATP2A2, MPZL1, DCAF4, IL18BP, PGD, FTL, MT1F, NABP1, VWA5A, CD59, RAB27A, WSB1, MAP3K12, SLC12A6, OPN3, YBX3, GSPT2, ZXDC, EGR3, ARHGAP26, B9D2, CYP1B1, GPATCH8, CTSB, ALDOC, NOP14, QPRT, MCC, PFKFB3, PAK3, PMM2, HK2, APAF1, RBM28, ADCY7, MLX, PTPN2, ZBTB17, A4GALT, STAT5A, BHLHB9, CDC7, ADPGK, POR, AQP1, ZNF529, DCLK2, AFF1, ARID5B, MED13, CDC42EP4, EOGT, VCPKMT, ZNF24, EHD3, PTEN, NRDE2, IFNAR2, UGDH, PRPF3, NOTCH1, MYCBP2, TRAPPC8, TGFBR1, EFNA4, CD44, TPST1, ME3, SH3GLB1, MTM1, WRNIP1, AFG3L2, PRDM1, ELP3, BCCIP, ING3, COX10, DDX3X, EDRF1, LARP4, MAFF, WBP2, RBM4B, ARFGEF2, HPRT1, MAK16, PPFIA4, GMEB2, XBP1, PSMB8, NUDT11, SYNM, TRAFD1, ABHD17B, MED27, DDX21, PML, VAMP5, CDKN2AIP, PREB, RIF1, DCAF8, ITGB1BP2, MUC1, ABL2, TM2D3, DPYD, TNIP2, CRISPLD2, ATP2A3, RBBP5, IFNGR2, KLHL18, SPHK1, MIIP, GLRX, UAP1, EIF2B4, WDR46, SLC25A28, HBS1L, EIF4A3, ASB8, TIPARP, UBE2Q1, PLPP3, SMC1A, UBE2O, GSPT1, SAT1, POLR3C, ARHGAP10, CHD1L, AMD1, KPNA4, KLF6, FOXO3, SEMA5A, FER, PIK3R4, LRCH1, SERPINI1, ITM2C, PIK3R3, ZNF140, PNO1, NOC2L, SLC38A4, BTG2, CRY2, CTBP2, PNRC1, CLCN5, COL1A1, SLC12A7, RAPGEF2, NPLOC4, DHX8, CLASRP, ALKBH1, PSAP, AZI2, TRIT1, C12orf49, IFITM3, ZNF174, CDK8, EWSR1, GPATCH1, NUDCD3, WDR4, ASB13, IRF1, SAMHD1, USPL1, EDC3, GALNT2, GINS3, P4HB, DDX23, FOLR2, DEPTOR, LAMA3, CHORDC1, DDX28, CASP3, PSMD12, LMTK2, LANCL2, WASF1, PTBP1, TFG, TRIP11, TIMM44, MYLIP, XPC, PPP1R15A, BLZF1, NAV2, POLR3D, PRPF4, SLTM, NOCT, TXLNA, SLC11A2, LSG1, INTS5, GART, ACSL3, ZNF362, ABCC4
Down: PAX8, EDN1, TXNIP, ATP8B1, SMC3, PHKB, ZNF14, KIF14, PKIA, AP2B1, KIAA0232, MAMLD1, SACS, HMMR, CDCA3, DDAH2, TRAF4, MGAT4B, ITGA2, CENPA, DDIT4, HMGA1, SMCHD1, WNT2B, PTTG1, CRIP2, POLG2, RAD51C, BMP8B, HCFC2, CTSZ, FBXL2, UCP2, VASH1, YY1, CCDC28A, IL17RC, TMEM106C, EVC, MXRA8, GATM, LRRC20, DPP4, GPSM2, CREB3L2, TDRD7, MACROD1, BORCS6, FBXL14, CYP2R1, TK1, CSNK1G3, GTF2F2, CKB, F2R, TMED9, RAB3B, TUBG1, SAC3D1, FYCO1, SAR1B, PPP1R26, COLGALT1, DCAF11, TNFAIP8, MYH11, SH3GL1, MRPL19, VEZF1, CDC20, ZNF428, IVD, CBX1, ULBP2, EGR2, PLA2G4C, FOXO4, BACE1, SPAG16, DGKA, AP3M2, TMEM19, HTATSF1, HIBCH, LAMTOR2, MANSC1, CDK2AP2, AKT3, ALCAM, FAM50B, ZFP30, TES, JRKL, GOLPH3L, ATP7A, EXOC3, DALRD3, PRR14, AGGF1, FABP3, TNFRSF12A, NDUFB11, RASSF2, AUP1, B3GNT2, MED25, RAD51, KANK1, PELP1, TMCO3, GIPC1, EHD4, METTL7A, KLF12, ETFB, GLRX5, MAX, C9orf16, RRAS, NADK, NAP1L3, EZR, LAMB1, TTC30A, CAMK2N1, HYAL2, DBNDD1, NPM3, EPOR, ZNF222, PAQR4, IVNS1ABP, ACADSB, NPEPPS, PCYOX1, IGF2R, NEMP1, NPTX1, KLHL36, ZSCAN16, NABP2, CSTF2T, PALLD, MFSD6, TK2, RHEB, PDLIM2, ZNF696, WDR47, OXTR, SMS, ZMYND11, PCYT2, SIGMAR1, ZNF354A, CTDSPL, PLXNC1, CCSER2, AASS, USP3, PIN4, ZNF248, GLG1, FAU, DCK, SMUG1, MANEA, MGAT5, MKNK2, CEP68, PTDSS2, ZMYM1, COX5B, TSTA3, B4GALT4, YPEL1, HECTD4, C1orf50, CHST12, AKR7A2, STK16, DHRS1, UBL3, SIK2